Organism: Mus musculus
Source: Enrichr library Drug Perturbations from GEO 2014
Set type: genes differentially expressed after treatment with a drug or compound
Resource: http://www.ncbi.nlm.nih.gov/geo/

Up-regulated or higher (1272):
Psrc1, Amhr2, Sall2, Tnrc6b, Zfp768, Trp53bp2, Clip1, Rad52, Zfp334, Pim3, Rprd2, 4833438C02Rik, Cyld, Pex6, Peg3, Doc2b, Tmem178, Spint2, Mtcl2, Gtpbp8, Ttc4, Hgf, Tut4, Flnc, 2810013P06Rik,
Sepsecs, Papolg, Galnt7, Arhgap44, Id3, Pierce2, Ypel1, Armc10, Phc2, Kmt2a, Prkd2, Rflnb, Rps4l, Emp1, Hmga2, Rtn4, Nab2, Zfp358, Plagl2, B3GNT1, Bnc1, Fem1c, Arl4d, Sema4c, Wipf3,
BC005537, Crot, Lbp, Zmat1, Zfp738, Mmp11, Anapc2, 0610009L18Rik, Zfp740, Mycn, Ccdc102a, Fn1, Pld1, Atn1, Ptdss2, Rbl1, Slc38a9, Zbtb22, Nanog, Rbm33, 2610008E11Rik, Gpr153, Cnn2, Tubb2a-ps2, Rbl2,
Tle4, Brd3, Nectin2, E430014B02Rik, Hes1, Tuft1, Fzd3, Usp27x, Psmf1, Tspan2, Sharpin, Itga1, Ino80b, Tgfb2, Cldn15, Gatd1, Poli, Sfxn3, Etl4, AI426330, Rfx1, Selenoo, 5730455P16Rik, Foxp4, B3galt4,
Vasp, Bcas3, Klf3, Taf1d, Meis1, Zkscan3, Chchd2l2, Furin, Trpv2, Cirsr, Gm5817, Pnrc1, Foxj2, Wdr11, Cdc42ep5, Epha4, Il4ra, Rfxank, Stk11ip, Zfp1, Adamtsl4, Ngly1, Zfp60, Bfar, AI316807,
Fnbp1, Atg16l2, Kat6b, Kxd1, Tmem88, Dgkz, Timp3, Wdr83, Rxrb, Papss2, Igfbp2, Bicc1, 2010320M18Rik, Fos, Vasn, Zfp934, Zfp697, Arid5b, Hp1bp3, Ahnak, Kifc3, Tmt1a, Hmcn1, Tmem216, Zfand1,
Thy1, Evl, Gata6, Pcbp2, Dact1, Ccndbp1, Dsg2, 2510039O18Rik, Stox2, Rpl22l1, Klhdc2, Slc49a4, Ptk2b, Gadd45gip1, Kdsr, Clip3, 2210419D22Rik, Dnlz, Cxcl1, Dcaf10, Prss23, Ambra1, Shroom2, Rnf122, Tgm2,
Cd151, Bcr, LOC434348, Sorbs3, Cfap161, Trav3-3, Atg14, Ift70a1, Cdh11, Nsmf, Smarca2, F2r, Anxa8, AU018728, Tmc6, Bhlhb9, Zfp760, Zbtb44, Ilk, Ninl, Serpina3g, Kank1, Tert, Slc25a23, Atmin,
4833432E10Rik, Rapgef3, Fscn1, Snapin, Lockd, Csrp1, Lrrcc1, Plec, Vcl, Cyb561a3, Fam20a, Pskh1, Enc1, Btbd2, Gfra2, Snx5, Acot1, Marchf5, Klhl24, Ezh1, Tmem53, Rxra, D030029J20Rik, Kcnab1, Pdk2,
Ctxn1, Plk2, 4930577N17Rik, Zfhx4, Ntpcr, Pdpr, Sptbn1, Pir, Mrpl24, Usp3, Nrm, Tbl1x, Tcf7l1, Pcmtd2, Rnaseh2a, Pdlim7, Kmt2e, Nfatc4, Serinc3, Zkscan17, Pum1, Uvssa, Nrg1, AIM1, Snrnp200,
Gpr176, Tyw1, 5730409E04Rik, Atg2a, Npepl1, Pogz, Chmp1b, Rnf38, Ccpg1, Zfp383, Abca9, Vps72, 9930012K11Rik, Stxbp6, Csnk1d, Cep131, Zfp455, Ripk1, Pias3, Mark2, Mbd5, Zfp771, Tpra1, Fgf18, Tmem108,
Maf, Setd7, Ptpn13, BC048507, Faap100, Ift70b, Dhx40, Elp3, Nnat, Syf2, Mir22hg, Stx5a, Msh2, Il33, Yipf4, Tmcc2, Tcp11l2, Aldh6a1, Phtf1, Nid2, Epb41l2, Phactr2, Zyx, Tcea3, Rffl,
Hlx, AW413774, Pla2g6, Zfp637, Jmy, Supt4b, Irf3, Rnf169, Rsf1, Atg13, Brca2, Egr3, Igf2bp3, Mterf4, Ptx3, Cnpy2, 2700099C18Rik, Bag5, Aox3, Flot1, Fhl2, Tspyl1, Ift54, Card6, Fzd2,
Id4, Cdc42ep3, Man1a, Bmp4, Dpy19l4, Pdcd4, Ing4, Pdgfra, MLL2, Cnot6l, Apela, Ubald1, Tcta, St3gal2, Crim1, Slc39a3, Wwc2, Rnf215, Golph3l, Oip5, Cpt2, Cebpb, Tdrd3, Ccnq, Tyro3,
Lpp, Fam13c, Bace1, Rbpms, Ift140, Sack1h, Axl, Fam199x, Cirbp, LOC100861749, Map3k8, Srpx, B4galt4, Maf1, Cited4, Magi2, Rras2, Stat3, Kctd14, Kif20a, Rnf167, Tubb2b, Foxf2, Phlda1, Sts,
Flna, Lrp1, Nek7, Tmem35a, Neurl4, Sorbs1, Cavin2, Kifap3, 6230424C14Rik, Prkra, Zbtb12, Kctd20, Pex11g, Cntrl, Prcc, Kalrn, Dnm3os, Dnajc18, Pigq, Knstrn, Pex3, Zc3h6, Cdk19, Nbr1, H1f0,
Adcy6, Chmp6, Zkscan14, Nr2c1, Stmn1, Lama5, Hdac8, Rnf138, Pomt2, Garre1, Hmgxb4, Heca, Junb, Nfic, Mn1, Ptgis, Asap2, Ciz1, Sirt4, Zscan25, Alg5, Mterf2, Eef1akmt2, Smarca1, Ctnnd1,
Zfand4, Comt, Insr, Pofut1, Ubr4, Igfbp4, Tshz1, Lamb2, Natd1, Cdk5rap2, Rpl22, Snhg4, Mr1, Arhgef25, Trib2, Rhobtb1, Tm4sf1, Ufl1, Tbc1d23, Mtus1, Ap4m1, Kif22, LOC100503722, Zfp949, Xtbd1,
Ift81, Arhgap28, Zfp606, Relb, Tfap4, Prkg2, Gpr88, Rnase4, Rhou, Myl9, Cep83os, Rad18, Tk2, Nfkbil1, Rgs10, Bsdc1, Tgfbr3, Ano8, Tpbg, Auh, Resf1, Pim1, Mt2, Rnf26, Klc4,
Myo18a, Zdhhc6, Mmp9, Clca1, Ech1, Cdh1, Tmem35b, Igf1r, Afap1l2, Nfat5, Stx16, Clu, Tmem151a, Mycbp, Upk1b, Mras, Dtx3l, Rmnd5a, Siae, Helz, Osbpl5, Rbm39, Nub1, Epha2, Thtpa,
Myo1c, Ifnar2, LOC100504289, Ptgr3, Fbxo32, Coq3, Id1, Zfp113, Nherf1, Gatad2b, Neat1, Tbc1d12, Nudt1, Ubfd1, Ssh3, Pltp, Zscan12, Riox1, Ahr, Zfp281, Rnf113a2, Sh3d19, Tgfbi, 2610005L07Rik, Gsdmd,
Fn3krp, Prr15, Phf2, Hdac5, Rbbp9, Ier2, Trdmt1, Ift46, Fgf7, Arfgap1, Zfp688, Wdr45, Nr4a1, Zfp282, Eif2s3y, Ypel2, Dcaf8, Zfp212, Krt14, Bclaf1, Prr5, Pon2, Chd6, Trim12c, Gpm6a,
Zfp799, Frat2, Hdac7, Armcx5, Gemin8, Wdr26, Islr, N4bp2l1, Tgfb1i1, Cplx2, Zfp36l2, Pde4dip, Top2a, Loxl1, Krt15, Rhoj, Zfp623, AI646023, Tnfrsf1b, Lsp1, Lox, Mrpl15, Lztfl1, Naprt, Camk2n1,
Arrdc2, Spsb1, Mxd3, Cradd, Hltf, Myc, Arfgef1, Zfp518a, Tctn2, Lfng, Ube2r2, Rad51d, Sugct, Tm6sf1, Fnbp1l, Sting1, Igfbp7, Cenpf, Zfp41, Atg101, Aox1, Spon2, Cep68, Zfp862-ps, Particl,
Inpp5k, Marf1, Pla2g7, Nkd1, Dnaaf9, Pdlim2, Nfatc1, Gm7367, Rhbdf1, Smad4, Asnsd1, Zfp110, Hivep1, Nudt12, 2210016H18Rik, Lnpep, Zkscan8, Rnpc3, Zbtb11os1, Med9os, Ddr1, Cyp4v3, Ttc33, Cables2, Miip,
Adat2, Phldb2, Arhgap23, Ccnb2, Tbc1d17, D5Ertd579e, Serf1, Zcchc3, Eva1b, Klhl17, Pcdh7, Zfyve1, Myh9, S1pr3, Bach2, Slc22a23, Cxadr, C1rb, Ntf5, Rnf103, Nipal3, Wdr19, Smpd3, Smarcad1, Zfp608,
Foxq1, Atoh8, Acot2, A130040M12Rik, Fbxo8, Ifnar1, Tbl1xr1, Smarcd1, Ctnnbip1, Zfp658, Krt18, Ccn1, Cdh3, Sema3f, Lama4, Ncoa2, Adamts9, Hic1, Scara3, Pitpnc1, Zfhx3, Pik3c3, Miso1, Csf1, Smo,
Nfix, Phf21a, Usp19, Erlec1, Mkrn2, Epc2, Kcnj8, St6gal1, Mocs1, Col8a2, Il10rb, Rab2b, Cbx1, Mrnip, Nme7, Ddx4, Amer1, Lmo4, Atl1, Zbed3, Socs3, Gtpbp1, Wdr5b, Stoml1, Ppp3cc,
Sertad4, Vps54, Chpf2, Dab2, Ift56, Spred3, Foxk1, Tle3, Dlc1, Smim1, Nfkbia, Lamb1, Prkd3, Tmem11, Fbn1, Araf, Wwtr1, Eif2ak1, Gramd4, Tmem175, Slc29a3, Macf1, Wipi1, Clca2, Gkap1,
Tfdp2, Clcc1, Acy3, Oxld1, Abca1, Slc33a2, 9430025N12Rik, Samd14, Osbpl2, Otud5, Col1a2, Serpinb6b, Cdc26, E430014L09Rik, Casp12, Efhc1, Zfp867, Creb3l2, Jak2, Dbn1, Zfp810, Rab7b, Cpne8, Ifi27, Cdk6,
Tmem98, 2610028L16Rik, Zfp354c, Spred1, Fgd1, Dnase2a, Jrk, Serping1, Rflna, Zbtb26, Kctd3, Calcb, Hmg20b, Snora81, 5430439M09Rik, Hoxc8, Fcgrt, B930098A02Rik, Cul7, Brd8, Tnfaip8, Pde4b, Kdm5a, 2810408A11Rik, Tcf21,
Slc25a53, Cp, Dmac2, Ric8a, Nkap, Cdk5rap1, Prickle1, Kctd18, Qser1, Ccdc90b, Gsdme, Azin2, Tbx3, Polr1c, Smap1, Chn2, Nemp2, Nrip1, S100pbp, Ctsf, Thap6, E430024C06RIK, Rasl11a, Efnb1, 0610040B10Rik,
Zfp229, Ogt, Ssbp3, Mta3, C3, Inpp5e, Ccl7, 9430091E24Rik, Dusp4, Fam32a, Sun2, Crip1, Coasy, C1ra, Mir100hg, Rdh14, Tgfbr1, Sec22a, Zfp467, Mical1, Egr2, Fbn2, Klf11, Wdr31, Deptor,
Tagln, Ctla2b, Zfpm1, Tnip1, Hand2, Stamos, Rspo1, Nsd2, Rgs12, Xpc, Sbk1, Wasf2, Mapkapk2, Cxcl12, D13Ertd787e, Ubtf, Ccdc80, Zfp318, Cdc20, Dcaf4, Acad11, Agfg1, Setx, C78339, Ltbp2,
Trafd1, Lancl2, Gm10627, Pag1, Zc3hav1l, Gsn, Tsc22d1, Wnt9a, Setmar, Tmem179b, Retreg3, Yipf3, Rasl10a, Zfp292, Pink1, D2Wsu85e, Thbs1, Tnrc18, Atg4c, Alx3, Calcoco1, Arhgap45, Sap30l, Pkd1, Hmgb3,
Zfp647, Crbn, Carm1, Pnpla8, Lix1l, Irs2, Pfdn5, Acadvl, Zfp422, Cd34, Harbi1, Nsfl1c, Msrb3, Irf2bpl, Smoc2, Aopep, Syne2, Mbnl3, Luc7l2, Synpo, Zfp935, Dpp4, Gm15867, Plxnb1, Mettl27,
Nkapl, Dennd5b, Sox12, Mastl, 1110006O24Rik, Akap5, Mettl26, Ubald2, Ehd2, Foxo1, Ddb2, Plekhg2, Wnk4, Tefm, Polr2a, H1f10, Vwa5a, Ccl2, Dusp6, Wiz, Dstyk, Zfas1, Sesn1, Amn1, Arid1a,
Mmd, Fam174a, Ptger4, Dlk1, Ankle2, Kazald1, Sh3rf1, Tmem168, Nr1d2, C030034L19Rik, Sox4, Rabl2, H6pd, BC032203, Olr1, Mcc, Zfp362, Osmr, Zfp444, Mpg, Hmga1b, Zfp763, Flywch2, Tysnd1, Src,
2900097C17RIK, Bckdha, Zkscan5, Ccdc28b, Apool, Kiz, GM2818, Gab1, BC017158, H2ac19, Gtpbp3, 1110006E14RIK, Adamts5, Elac1, 1600012H06Rik, BC088983, Mllt6, Vcam1, Gucy1a1, Nhsl2, Podxl, Gli2, Runx1t1, Klf2, Lztr1,
Akt3, Wnt5a, Ctdsp1, Cenpp, Lima1, Glis2, Plscr2, Fkrp, Zfta, Pramel12, Irf2bp2, Ajuba, Bmf, Gper1, Vps51, Amotl2, Trio, Nr1h2, Ddit4l, Vrk3, BC046404, Hsd17b11, Snhg6, Pawr, Fbxl12,
Snhg11, Lbh, Sfi1, Ccdc28a, Fam229b, Ezr, Stard13, Daam2, Snhg5, Spats2l, Eif4b, Ccni, Dab2ip, Hp, Gtpbp2, Fstl1, Rnf150, Scyl1, Snx21, Pck2, Haghl, Paip2, Zfp945, Arvcf, Rb1cc1,
Rin2, Tada1, Klf7, Ltbp3, Hddc3, Akap8l, Cdkn2b, Nfib, Zfp11, Vps37d, Kif23, Colec11, Setd1b, Csad, Six5, Ypel3, Cdon, Larp6, Tent5c, Trabd, Sft2d2, 1200016E24RIK, Atl3, Fndc10, Csnk2a2,
Slu7, Upk3b, Dnajc28, Fam171a2, Xaf1, Mturn, Il1r1, Dcaf12, Sdccag8, Arap3, Lppos, Abtb1, Crip2, Ldaf1, Bend4, Nrbp1, TAZ, Zfp704, Hmg20a, Gas1, Itga3, Lrrn4, Frk, Brpf3, Gabarapl1,
Ddx6, Tcf7l2, Ska1, Disp1, Plagl1, H2az2, Trip11, Otud1, Gid4, Dclre1a, P4ha3, Cdc42ep1, Slc6a9, Tnfaip2, Zfp618, Aspm, Tbc1d22a, 2410022M11Rik, Akap7, Tor4a, Poll, Rps6ka5, Gpc3, Zscan21, Paip1,
Sh3glb1, Nfe2l3, Srp68, Nedd9, Pgap2, Tns2, Parvb, Ypel4, Crebrf, Cxxc4, Rnf114, Wdr48, Golim4, Steap2, Gm17690, Prkcd, Coa8, Slc2a8, Numa1, Ston1, Ankrd40, Mest, Ube2d1, Arhgef28, Zfp746,
Spry2, Igsf9, Polr1h, Taf4, Cxxc5, Mnt, Ankrd13b, Smarcc1, Cxcl16, Cpz, Sh2b1, Grk6, Dnajc30, Zfp622, Dhrs3, Ctso, Abcd4, Pttg1, Mindy4, BC055324, Gmpr, Pgm2l1, Npnt, Vdr, Ptk7,
Nusap1, Iffo1, Ecm1, Pml, Mtmr14, AI462493, Ik, Scp2, Ctdsp2, BC028454, L3mbtl3, C1qtnf1, Ankrd46, Gm4285, Zbtb7c, Ccn4, Kctd2, Mxd4, Kif2c, Efna2, Plce1, Pik3ca, Clk1, Gcnt1, Srgap2, Arl6ip1,
Myrf, Rian, Rhebl1, Gas5, Ifitm1, Tspan8, Vnn1, Ptprj, Hbp1, Ankrd11, Zdbf2, Cbr4, C80913, Rbak, Rgl3, Cacnb3, Miga2, Edn1, Zxdc, Dst, Mb21d2, 2810416G20Rik, Vezf1, 5730507C01Rik, Sdc4,
Pdlim4, Rpl15, Spaca9, Ak5, Lrrk1, Zfp260, Zswim6, Lcn2, Zscan26, Apbb1, Meg3, Ulk2, Stradb, Rsl1, Zfp707, Slit3, Fam114a1, Ier5, Ddx28, Shroom3, Zfp451, Lats2, Il6, AI448984, Ctc1,
Lrig3, Septin10, Use1, Mmp2, Sardh, Fbxl20, Golga5, Ccdc181, Nfkbie, Plscr3, Ube2h, Erbb2, Zbtb10, Foxn3, Myh10, Traf3ip2, Tpm1, Zfp524, Mirg, Steap4, Fxr1, Mpst, Fam193a, 2610002J23Rik, Adck2,
Spice1, Mdc1, CYHR1, Polr1has, Mmp23, Pbxip1, Tst, Tbx18, Rnf112, Fgf5, Ptcd1, Sspn, Fzd7, Rapgef2, Arhgef17, Tmem176a, Parp4, Tspoap1, Dnmt3a, Cnnm3, Kdm3b

Down-regulated or lower (1128):
Vps50, Mmp13, Ltv1, Irak1bp1, Gm13363, Atad3a, Tipin, Akap1, Acot13, Exog, Pfkfb2, Clock, Mfsd1, Tmem60, Rad1, Tmem144, Stc1, Slc25a13, Lrr1, Mtm1, Wdr77, Ankrd26, Serp1, Gm9983, Nup58,
Gtf2f2, Dhodh, Washc4, Cdkn2d, Rasgrp3, Eif1a, Rrm2, Cdk5r1, Zdhhc13, Hs3st3b1, A230072E10Rik, Ccser1, Ube2g2, Acat3, Kif21a, Ngdn, A930024E05Rik, Micu3, Abhd10, Atp6v0b, Umps, Ruvbl2, Ciapin1, Grpel2, Actl6a,
Mrm1, Tob2, Srpk2, Gm2458, Cltb, Taf1, Btc, Nagpa, D9Mgi32, Rarb, Tmem97, Slc15a4, Mettl6, GM17238, Slc16a3, Ddx31, Plod2, Apc, Ripk3, Skp2, Apln, Thoc6, Pcyt2, Ddias, C1galt1c1,
Mtdh, Nmd3, Atp6v1a, Psme3, Egln3, Ap3d1, Aimp2, Samd8, Fam20c, Ak4, Tbc1d24, Slc7a1, Slc7a2, Trmt11, Rad23b, Pdk1, Nop58, Snapc1, Mcoln1, Naa15, Pitpnb, Pelo, Noct, Sec23b, Ccnc, Yae1d1,
Pcdh19, Rab3il1, Pitx2, Rad9b, Rpf2, E130114A11Rik, Dusp18, Mcm3, Cipc, Snupn, Socs4, Tomm40l, Chac2, Pcid2, Vkorc1l1, Rps6ka6, Dvl2, Gca, Fasn, Mrgpre, Rev1, Ppp5c, Lmcd1, 2410004B18Rik, Tmem120b,
Tsc2, Rrs1, Pik3r3, Adgrf4, Fkbp4, Napa, Nsdhl, Rspo3, Igfbp5, Mmgt1, Prelid3a, Nipal1, Ccnd2, Prune2, Bcat1, Arhgap12, Yipf5, Mettl13, Cyp51, Pank3, Aldoc, Ccne2, Pdhx, E2f1, Pvr,
Zbtb40, Gadd45b, Zfp248, Lancl3, Kitl, Neu1, Get4, Prelid3b, Fam72a, Foxa2, Aasdhppt, Dubr, Ythdc2, G2e3, Lamtor1, Evi2a, Gbp10, Abcf2, Arl8b, Stbd1, Mex3d, Hspa4l, Rdh13, Rpp40, Vps37a,
Suz12, Pias2, Timm23, Pisd-ps3, Gpr155, Arfgef2, Vma12, Amd1, Tmem135, Prpf40a, Magt1, Ddit3, Swap70, Slc25a44, Taf9, Il15, Tmem68, Nrk, Ptp4a1, Gpr137b-ps, Stard4, Phf23, Cln8, Dpt, Ube2f,
Relch, Cln5, Slc2a1, Slc4a7, Atp1b3, Spring1, Pdss1, Xpo1, Nmt2, Gulp1, Max, Siah2, Dtx4, Gpr15lg, Dipk2a, Steap1, Cep170, Sec13, Mtch2, Sema5a, Rbmx2, Phtf2, Homer1, Exosc1, Prkar2b,
Rif1, Mlx, Lap3, Pip4k2c, Cyb5b, Slc1a4, Osbpl1a, Ecsit, D15Ertd509e, Depdc7, Apoo, Lss, Ung, Alg11, Tfrc, Nop56, Dnajc21, Nln, Ss18l2, Tmem126a, Rita1, Gem, Dynll1, Srek1, Ints2,
Akirin1, Tlcd3a, Dennd4a, Slc20a1, Lonrf3, Lhfpl2, Eif5a2, Fam98a, Hspa4, Dnajc11, Atic, Kif1b, Lrp8, Stambpl1, Trim37, Katnbl1, Ppp1r3c, Zfp961, Rnf185, Polr2d, Cep83, Alg1, Dusp3, H2ac23, Rpia,
Castor2, Mrps6, Slc25a15, Etf1, Ppid, Rfxap, Hspa5, Ippk, Orc2, Ppp2r1b, Atf3, Mfsd11, Cdc50a, Slc41a2, Rbm18, Cul5, Enoph1, Phb1, Hsd17b7, Srsf10, Slc72a1, Ntmt1, Nfe2l1, Mtbp, Tmem170b,
Pno1, Rbm12b1, Timm8a1, Edrf1, Rpp25, Xpo4, Tgs1, Sbno1, Msmo1, Tmod1, Nthl1, Baz1a, Kif5b, Cdc37l1, Ssr1, Serpinb9g, Pisd, Prpf38b, Mfsd2a, Ddx55, Clcn7, Mdm2, Naa20, Frrs1, Foxd1,
Manf, Uap1, Has2, Lcorl, Eps8, Mrs2, Rgs2, Smc2, Atm, St3gal5, Ddx21, Xpo5, Ppp1r10, Larp4, Dock9, Dnajb1, Mien1, Jade1, P4ha1, 2310057M21Rik, Gabpb2, Kbtbd8, A330076H08Rik, Tbccd1, Mrpl46,
Sowahc, Vhl, Elmo1, 1500032P08Rik, C330006P03Rik, Ran, Ppp1r8, Ncoa4, Txnl4a, Clcn6, Vps33a, Rdh11, Sntb2, Sec11c, Nceh1, Macc1, Plekhh3, Ube2t, Nubp2, Acsl1, Tpmt, Dclk1, Eef1e1, Brix1, Vps35,
Coq10b, Gm5475, Pstpip1, Wdr37, Gm2011, Ivns1abp, Fam241a, Zcchc10, Enpp2, Elovl6, Ap5z1, Ncbp1, Tspan18, Zeb2, Med28, Rcor2, U2surp, Echdc1, Creg1, Stk38l, Snx8, Lbr, Ero1a, C9orf72, Gla,
Timcc, Kbtbd11, Riox2, Ets2, Uap1l1, Yrdc, Surf2, Pdcd2l, Ifrd1, Tars1, Rufy1, Phf20l1, Itgb8, Rpe, Syde2, Paxip1, Cklf, Nars2, Sec61a2, Cdr2, Stc2, Trmt61a, Bysl, Itpa, Fosl1,
Hpf1, Pgam5, Myo19, GM20296, Cmtr2, Sqle, Tagap1, Grwd1, Eno2, Syncrip, Nat10, Dhcr7, Rmnd1, Psph, Myo5a, Pop5, Abcb1b, Slc39a6, BC010981, Depdc1a, Snx16, Slc5a3, Foxk2, Slc12a7, Fancb,
Fuca2, Snca, Rrn3, Ddx17, Trmt10c, Zfyve16, Smim3, Pprc1, Vma22, Rhov, Foxn2, Stip1, Gk5, Ldlrad3, Tent5a, Kdm4c, Zfp947, Gtf2h1, Mapre2, Rad51ap1, B230307C23Rik, Utp14a, Gin1, Runx3, Armcx4,
Sertad3, Uchl3, Zranb2, Lamtor3, Qtrt2, Cinp, Arrdc4, Wdr43, Smcr8, Nxpe3, Hmox1, Med27, Dda1, Slc19a2, Tmed5, Nrn1, Slc25a32, Phospho2, Slc35b3, Polr1a, Rnf14, Thsd7a, Eya1, Angpt1, Commd6, Cisd1,
Ndrg2, Impact, Smg5, Eif5, Nudt5, Pxdc1, Nkiras1, Fastkd3, Nip7, Hps3, Slc61a1, Sp4, Lipg, Polk, Pwwp3b, Jmjd6, Pfdn4, Cdkn1b, Sytl2, Ca12, Snx2, Chka, Gm8615, Utp15, Zfp948,
Exo1, Polr3g, Map1b, Xpot, Nol10, Wdhd1, Tmem158, Crabp2, Fastkd5, Synj1, Dusp14, Npc1, Usp39, Six4, Coa7, 4921516A02Rik, Septin3, Rmnd5b, Kpnb1, Mettl16, Slc25a10, Gga2, Gm19660, Tmem41b, Erg28,
GM19294, Gnl3, Mei4, Zfp941, Lrrc14, LOC78032, Ndel1, Rcc1, Atp6v1d, Kdelr3, Nop2, 1700066M21Rik, Donson, Slc2a6, Dpp7, Nup160, Tigar, Utp23, Dffb, Rbm38, Adm, Ankrd9, E2f2, Taf3, Suv39h2,
Lactb2, Washc2, Necap1, Gtf2e2, Mterf3, Hells, Mindy3, Flrt3, Lig4, Ccdc126, Nt5c3, Vps18, B4galt5, Cstf2, Nudt9, Pgs1, Ppargc1a, Tsc1, Exoc1, Rai14, Mphosph10, Pip4k2a, Thbd, Ppme1, Mthfd1,
Cers1, Sc5d, Gale, Mblac2, Tob1, Gt(ROSA)26Sor, Ferry3, Sigmar1, Kctd7, Vegfa, Srsf2, Sir2l1, Plau, Eif2s1, Idh3a, Gas2l3, Nudcd1, Rsbn1, Pkia, Atp6v0c, AI413582, Bpifa1, Far1, Tmx2, Azin1,
Bex2, Ddx39a, Dnajc3, Yars2, Vps29, Utp6, Ppif, LOC319574, Tcp1, Mboat2, Cdc6, Fbxo42, Comtd1, Qrsl1, Nop16, Btbd10, Prkar2a, Snx13, Sla, Lmln, Bid, Cth, Gnptab, Wsb2, Bnip3,
Pradc1, Orc4, Eif4e, Mthfr, Gpd2, Arrdc3, Slc25a19, Rnf126, Bpgm, Hsph1, Cdc7, Bax, Rbm19, Thoc1, Dnajc13, Abhd18, Ppp1r3b, Fbxo30, Srsf7, Hmgcr, Glcci1, Mak16, 3110035C09Rik, Mmp3, Cry1,
Elp6, Tollip, Abi1, Ctns, Utp18, Rnf217, Grem1, Nsun2, Itprid2, AI506816, Thap1, Tifa, Rbm3, Ciart, Fads6, Plpbp, Sh3bgrl2, Mt1, Fen1, Tnfrsf19, Hif1a, Slc25a37, Nudt16l1, Flcn, Ddx3x,
Nr2c2ap, Lrrc17, Wdr4, Rgcc, Mphosph6, Ccdc137, Nufip1, Fancf, Mvk, Hmgcl, Ints12, Tbrg4, Sesn2, Hk1, Eif1b, Ppat, Rab33a, Fnip1, Topors, Slc11a2, LOC100504952, Zfp560, Ppcs, Nup35, Ppp4r2,
Avpi1, Rbm34, Spry3, Armc9, Orc1, Smpd4, Lca5, Trappc8, Mat2a, Urb1, Prl2c2, Bbs5, Tle1, Desi2, Uba6, Srgap1, Slc35g1, 1110002L01Rik, Cpeb4, Cep43, Higd1a, Ca13, Rassf1, Ncbp2as2, Celf1,
Trib3, Mrpl12, Tnfsf9, Hacd3, Cars2, Ern1, Bag2, Inip, Dna2, Gch1, Slc26a2, Dnajc2, Seh1l, Pbdc1, Mreg, Brcc3, Ccnb1ip1, Ttc39b, Sap30, Ddit4, Mllt11, Slc7a11, Mettl28, Map3k2, Ell2,
Perp, Klhl2, Zfp654, Rabl3, Cdc42se1, Mthfd2, Chml, Fbxl15, Mrps22, Gnpda1, Arl4a, Hilpda, D030063E12, Dapp1, Zbtb25, Rngtt, Zfp804a, Klf10, Atp6v1h, Srm, Tom1, Pisd-ps1, Rwdd4a, Tuba4a, Stam,
Got1, Nt5dc3, Ostm1, Pdp2, Vps26a, Prkca, Cdkn1a, Cacybp, Mtfr1, Dcaf13, Stat2, Tiparp, Intu, Nol9, Iffo2, Mei1, Ppan, Osgin2, Helq, Hccs, Clcn5, Mospd2, Ankrd1, Spryd7, Sec24a,
Rrp15, Chuk, Fbxl2, Cpsf2, Farsa, 9530053P14Rik, Usp31, Aen, Rragd, Utp20, Gsdme, Idi1, Rad9a, Trmt10a, Acsl3, Piga, Commd9, Dbnl, Afg2a, Ccdc93, Rmc1, Nabp1, Ankrd12, Uxs1, Bdh2,
Elovl1, Erlin1, Cnot9, Rnd2, Emc6, Cxcl2, Cers6, Pfas, Coprs, Abce1, Zfp597, Fabp3, Vmp1, Arhgap31, Prmt3, Slc25a33, Dck, Asxl2, Pcgf5, Cebpg, Mrpl49, Rab31, Nmnat1, Dusp11, Gtpbp4,
Ggps1, Dixdc1, Nkrf, Zc3h8, Ier3, Dnajc5, Leng1, Fastkd2, Slc38a1, Tnfrsf12a, Taf2, M6pr, 2610021A01Rik, Acss2, Thap2, Tmx1, Rgs4, Ppil1, Chlsn, Pcna, Mtrr, Ccnh, Gucy1b1, Cuta, Fam131b,
Arhgap24, Rsrp1, Chaf1b, Bhlhe40, Slf2, Wdr75, Pgp, Odf2l, Slc31a1, Heatr1, Cd24a, Atl2, Rrp12, Ttc14, Gopc, Bdh1, Nolc1, Farsb, Metrnl, Naa40, Utp4, Diras2, Tank, Nampt, Vac14,
Adam19, Sox9, Matcap1, Prkaa2, Pfkl, Fbxo45, 2500002B13Rik, Abat, Osgepl1, Wdr12, Eed, Zfp770, Swt1, AA409016, Mindy2, Steap3, Cycs, Rars1, Zfp942, 4930579G24Rik, Psat1, Hcfc2, Pikfyve, Elovl4, Ifi30,
2810408I11Rik, Dkc1, Fnip2, Pak1ip1, Tubg1, Naa16, Celf4, Plekha2, Stx7, Nudt15, Nqo2, Cep76, Srsf1, Eaf1, Serpinb8, Btaf1, Akap17b, Itgb1bp1, Sgtb, Orc3, Rragc, Fam162a, Ppil4, Hycc1, Dzip3,
Naa50, Acox1, Clcn3, Fam50a, Slc25a40, Txndc11, Bicd1, Alkbh5, Srsf3, Rlig1, Agpat5, Ankrd37, Ndrg1, Ogdh, Armc6, Igsf11, Tbl2, Jcad, Mapk6, Hmga2-ps1, Etaa1, BC067068, Gmfb, Mybl2, Atp6v1g1,
Tex30, Sacm1l, Rpusd2, Rora, Atp7b, Uspl1, Taok3, Abhd5, Npr3, Zfp983, Pus7l, Rmi1, Map2k1, Agfg2, Rlf, Slc66a1, Atp6v1e1, Lrrc8b, Ptcd3, Vldlr, Nup50, E2f8, Hps5, Als2, Zfp143,
Kif21b, Nupr1, Atg4a, Ppa1, Fpgt, Ereg, Coq10a, Dnaaf2, Kdm8, 4930549G23Rik, Zbtb11, Sgcb, Nol11, Mgarp, Mthfd1l, Tmem140, Angpt2, Flvcr1, Galc, Wdr7, Ints8, Mzt1, Lrig1, AI464196, Tsr1,
Zbtb35, Pus7, Pfkp, Srfbp1, Slc45a3, Mvd, Pcyt1a, Masp1, Cav2, Ufm1, GM20184, Atg3, Sgms1, Zfp428, Eif4g1, Ube2v2, Vma21, Wnt16, Ddx18, Crem, Pwp2, Abcb10, Prpf3, Mrps18b, Rabep1,
Unc5c, Cnot7, Il6ra, Gfm2, Gadd45g, Pnpt1, Oaf, Timm29, Adamts1, Zfp91, Fam171b, Pdxp, Txnrd3, Chordc1, R3hdm1, Derl1, Slc5a6, Pde12, 9930004E17Rik, Mphosph8, Tor3a, Lrrn4cl, Mmp12, Heatr3, Eea1,
Trhde, Zfp758, Plcxd2, Tmeff1, Riok2, Pim2, Exoc5, Gbe1, Txndc9, Polr1e, Serac1, Asb1, Ints13, Emc7, Atp6v1c1, Nup54, Mrpl45, Atg2b, Zfp655, Pole2, Pfkfb3, Gm6788, Prelid2, Pepd, Gadd45a,
Lrrc59

Gene list: sirolimus mus musculus gpl1261 gse21755 chdir
Study: GSE21755
